GSE193351 4 V 0 RUXOLITINIB HUMAN
Homo sapiens, Enrichr library RummaGEO DrugPerturbations 2025

Study: GSE193351
Set type: genes differentially expressed after treatment with a drug or compound
Resource: https://rummageo.com/

Up-regulated or higher (813):
VCAM1, IL2RA, FABP5, IFI30, LAP3, IFIT1, RBP4, CLEC4C, MINDY4, APLP2, PLEK, HLA-DRB1, PRRX1, COL6A3, SRP14, ZNF395, APLNR, IL12RB1, GIMAP4, APOL4, INA, SERPINB3, LPL, PLA1A, TMC8,
NID2, DCN, KRT16, CD2, CPE, RIMS1, F5, P2RY8, C11orf96, IGF2BP3, ZIC1, FCMR, FPR3, HLA-DQA1, CD74, MYOC, MGAM2, FBLN2, MYO18B, ITGA4, JAK3, TIMP2, LITAF, KRT25, MYH2,
SERPINB4, CXCL13, HLA-DOA, KRT83, LTB, MUCL1, CARD11, LOC102724971, MSR1, RCN1, FITM1, SLAMF1, SERPING1, BATF2, IGFBP5, PMEPA1, ADCY5, SH2D1A, GJB2, RPL32, P2RY10, GSTA1, CAP1, RGS1, GDF6,
IFNE, H2AC14, B2M, PTPRCAP, MYL9, CD52, MN1, KRT27, THBS1, CHIT1, ENPP6, TARP, CD3D, HLA-B, RPL27, SLC6A14, MASP1, CLDN10, SHISA5, SERPINA1, THY1, CYBA, CH25H, HLA-E, S100A8,
HBA2, NR4A3, OAS2, PDE4B, FCGR1A, MS4A1, SCGB1D2, SAMSN1, IGF2, NIBAN3, TRIM22, CD7, CD38, STAC2, H2BC12, CHGB, MXRA5, TUBB, ALOX15, HS3ST4, PLA2G2D, KRT6C, STAT1, CYBRD1, BOLA2B,
ANP32A, DDR2, ACTC1, OLFML1, CDH11, KRT71, GBP5, LDHB, CFH, CCL8, RPL18A, VAMP5, IGF1, VCAN, S100A7A, PCOLCE, TOX4, CNOT6, IL13RA2, RPL19, TMEM176B, HLA-C, HEG1, KLRC3, PCDH18,
TCHH, HLA-DRA, CA6, EOMES, CXorf65, ICAM1, SHANK2, TNNC1, FERMT2, CIDEC, CCL13, SLFN11, LOX, CCL5, KRT28, FGL2, OLFML2A, RPS28, GOLM1, ALPK2, UBB, MMRN1, MXRA8, CTSC, SPIB,
PIKFYVE, RPL41, PADI2, TUBA1B, RPS27A, TOX, DOCK2, ARHGAP25, SELL, SHISAL2A, ADIPOQ, CCR7, C1QC, PDE3B, CORO1A, TREM2, FCGR2A, PDGFRL, CHRDL1, ITK, UBC, PPIB, COL1A1, SCO2, MT1F,
HSH2D, VIM, CCR2, DCD, RPS10, AOC3, HCLS1, CCL3, PLAC8, ATP2A3, C1R, IKZF3, LY9, NLGN4X, PITX1, CAV1, KRT7, C1D, CSRP1, CD4, CD163L1, ITGAL, FTL, SLC12A2, PARP15,
ACTN1, NXPE2, BPNT1, WDFY4, MMP9, LEP, RPS14, IFI6, ITGB2, CD96, DPT, MB, ACAN, ZEB1, HLA-DRB3, AKR1B10, RPL27A, CHPF, IL24, ADAMTS5, SYNPO2, CST7, COL4A4, KCNAB1, LMOD1,
SCN4A, GZMA, HTRA1, ACP5, MTCL1, TGFBR2, CCL19, BHLHE22, C12orf42, ZFHX4, IL32, ADORA2A, GPRIN3, F2R, SLC2A3, AKR1B1, LAPTM5, ZNF831, LIPI, NPC2, HBA1, ADCYAP1, DIO2, RUFY4, APP,
ADCY8, HLA-DRB4, SLAMF7, ACTG1, RPS16, CLU, CXCL9, FTH1, AQP5, CD53, RRBP1, CCL22, DNAH5, STAB2, CSGALNACT1, TMSB4X, GOLGA6L22, LILRA4, IGLL5, SOD2, UQCRB, RPL21, CERKL, SCGB1D1, PDCD1,
IFITM3, KLRB1, MMP11, SELE, CARD16, FCER1G, NDUFA2, GYPC, CXCL11, CD63, RPL13A, PYHIN1, TLR7, SALL1, MYH4, VWF, CHI3L2, COL4A1, IFIT3, H4C15, NYAP2, LDHAL6A, COL6A6, HLA-DQB2, GAPDH,
RIPOR2, ZIC4, MRPL13, CD28, H2AC12, CXCL10, RPS27, ACTA2, ADAM23, CTSL, CXCR4, CPVL, TIMP1, ICAM3, ANGPT1, SIX1, RPE65, CCL4L2, RAB19, S100A6, CD27, VNN2, SHOX, GGT5, CALR,
SIGLEC14, RPLP0, TPI1, PRSS23, GPR15, MYOCD, COL1A2, SULF2, TGFB3, TUBB2B, SLC40A1, ITGBL1, MOGAT2, SLCO5A1, FLNA, HRNR, LYZ, TENT5C, CTSB, COL6A1, PI15, JCAD, ECM1, LILRB2, TPSB2,
ATP1A4, EGFL6, RGL4, KRT8, IRF8, RPL28, POU2AF1, ADA2, LILRA5, JAML, CCN4, SLAMF6, LTBP1, SPATA31C2, THEMIS, RPL36, DAB2, PLPPR2, PMEL, LGALS3BP, SEPTIN6, CD83, FBN1, CD274, COL14A1,
LGMN, PLIN1, RBP7, IL10RA, RPS15A, POLR2L, ENO1, ULBP2, RPS23, CD48, TUBB3, NID1, SERPINE2, TCL1A, PTPN22, GPR174, PXDN, DUSP4, WNT5A, TPT1, PADI1, ATP5F1E, IL7R, GBP4, PI16,
C1QTNF5, PDE11A, CCN5, PAPPA2, NDUFB9, FNDC1, MSN, NELL2, CYFIP2, PLAAT3, PHEX, FEZF2, INSRR, ACTA1, PZP, ISLR, MMP2, C1QTNF6, SPRR1B, PACSIN1, SPDEF, AKAP12, ANGPTL2, TYROBP, SSPN,
FN1, AEBP1, DPP4, CD68, MFAP4, IL12B, FBLN1, NTRK1, CD247, GNAI2, CFL2, RUBCNL, LRRC32, GPD1, ELF5, RPL34, FAT4, RPL23A, SIRPG, COMP, PRUNE2, KLRG1, IDO1, MYH1, H2AC19,
KRT6A, ELAPOR1, ARPC1B, SIGLEC7, SCARA5, JCHAIN, LILRA1, GPR141, SPOCK2, FCRL5, ADAMTS18, CCL3L1, CD40LG, PTGDS, KRT18, OASL, RPL8, CRTAM, OVCA2, CTSG, IGFBP4, RPL14, KCNA3, SCGB2A2, RPL17-C18orf32,
GIMAP7, SPDYE8, LIMD2, SLC6A20, APBB1IP, UBA52, IFITM2, HTRA3, RAC2, CD248, SLC25A21, AKR1C1, LGR5, PROM1, MYL12A, CD3E, APOL3, IGFL1, ATP1B1, APOD, HNRNPC, LGALS9, APLN, SELPLG, GP1BB,
FLII, KLRC2, TNN, ZEB2, KRT17, IRF1, WARS1, CD8A, SPACA5, SLC14A1, CPXM1, BIVM-ERCC5, MYH11, HBB, CD84, SAA2, GLIPR2, GIMAP5, IGFBP7, RPL37, SPRR1A, PLIN4, CD93, ARL6IP5, GYG1,
REPIN1, CPA4, DES, FLNC, SFRP1, UCP2, ALOX5AP, RPL36A, DNASE1L3, SDK2, RAB33A, CTSK, BIRC3, SLFN12L, GBP1, KRT19, NCKAP1L, METAP1, CCL18, SLC34A2, SCN3A, SLAMF8, SPDYE14, CD36, COTL1,
CD163, LGALS12, CALU, CYBB, TNFRSF21, NLRP7, SFTPA2, NT5E, SERPINB9, VPS72, TCN1, CNN3, NCR1, CCDC80, H2AC20, DAZL, CTHRC1, ITGB1, MYH13, EEF1A1, SFRP2, HCST, C1QB, S100A9, NABP1,
LGALS9C, GPRC5B, LILRB4, HLA-DRB5, SELENOP, ADAM19, RPS2, NR2F2, UBASH3A, CREB3L1, CDKN2A, TMSB10, PIK3CG, MCAM, CD59, GUCY1A1, PDGFRB, IL2RG, SCD, FOXA1, SFRP4, IVL, MPEG1, TAGLN, RPL11,
C1QA, RASGRP3, CTSS, PPP1R1B, NIBAN1, SPDYE11, LTF, TRAF3IP3, ITM2C, BASP1, AMIGO2, SET, IL4I1, CAVIN1, PRKCQ, MUC7, PCP4, FCRL3, RPS5, S100A2, TNFRSF9, CD276, LCE3D, XBP1, CXXC1,
ITGA1, ACTG2, LGALS1, POTEF, SPARCL1, LCP2, CCND2, NRP2, RPL39, UBD, SRGN, IFITM1, GALNT5, SPARC, RNASE1, APOL6, RPS12, RPS21, XCL1, LRRC15, KRT6B, SOX9, MMP7, C3, CD300LG,
CD1B, DCAF12L2, PLVAP, TAS2R41, SLC26A2, ALDH1B1, KRT86, HSPA8, CCL4, LCK, CALHM6, PLAAT4, RPS29, CD80, ARHGAP15, DSC3, MDK, PRSS35, SLFN5, TIGIT, EEF2, NEFL, TPM2, OLFML2B, S100A4,
ADAMDEC1, EIF5AL1, PTPRC, MGP, COL3A1, SPOCK1, PPP1R16B, MRC1, SASH3, ANK1, TUBA1A, RPLP2, MMP10, IKZF1, FOLR2, DNER, SLIT3, FGF7, CCL21, NTRK3, KRT81, KDR, FMOD, COL11A1, PFN1,
KLHL6, LCNL1, CPZ, TNFRSF1B, COL6A2, NCOR2, FSCN1, HOOK2, MX1, CNN1, MYLK, GLRX, ITPR1, DPYSL3, PLN, STMN2, RPLP1, LUM, G0S2, FABP4, RPS18, TESPA1, COL4A2, GPX1, SYNM,
ADAMTS2, MMP12, RPL9, RCSD1, MYH9, FKBP10, HLA-DMB, GPC3, OLFML3, CTLA4, HLA-A, FYB1, RPS15, GDF10, BST2, H2BC4, MRPL53, TXNDC5, SLC15A3, FZD1, CCR5, SORL1, RPL26, KIR3DL2, GRIA3,
FSTL1, GLMN, XCL2, IGFBP6, SULF1, SERPINA5, CST3, A2M, SERPINF1, GZMK, HLA-DPA1, DHRS7, H2AC6, CHRNA3, CXCL12, RELN, ARHGDIB, SCUBE3, SERPINH1, ICOS, FOXP3, KLRK1, KRT85, RPL29, C1S,
STEAP4, PODN, EPHB2, SERPINA3, SPINK9, IFI27, PDIA3, SLC39A8, TPSAB1, SLFN14, LILRB1, HECA, PRND

Down-regulated or lower (370):
AACS, AADACL2, ABCA12, ABCA5, ABCB11, ABLIM2, ACAD9, ACADL, ACOT12, ACP3, ACVR1B, ADAMTSL3, ADCY2, ADGRF4, ADGRG6, AFM, AGR3, AHNAK2, ALDH3A2, ALS2CL, ANKRD18A, ANKRD18B, ANKRD20A1, ANKRD22, ANKRD35,
ANO1, ANXA8L1, AQP3, ARHGAP40, ARHGEF10, ARHGEF19, ARHGEF26, ARHGEF37, ARHGEF5, ASAP3, ATF7-NPFF, ATG16L2, ATP2C2, ATP6V1C2, B4GALNT3, BBOX1, BEST2, BICDL1, BNIP5, BNIPL, BTC, BUB1B-PAK6, C1orf21, C3orf52, C5,
CA12, CA9, CACNA1H, CALN1, CAMKK1, CAMSAP3, CCL27, CD207, CDC42BPG, CDH22, CDH4, CDHR1, CDX4, CEACAM7, CENPU, CERS3, CERS6, CES4A, CGN, CHP2, CLCA4, CLDN1, CLEC2A, CLHC1, CMYA5,
CNTNAP3, CNTNAP3C, COBL, COL17A1, COL4A5, COL4A6, COL7A1, CORIN, CORO7-PAM16, CPAMD8, CRHR1, CSAG3, CTAGE15, CTAGE8, CYB5R1, CYP39A1, CYP3A5, CYP4B1, CYP4F12, CYP4Z1, DAAM1, DCST2, DEGS1, DENND2C, DGKA,
DHCR24, DNAH11, DNMBP, DOCK1, DPP10, DSC3, DSG1, DSPP, DST, EEF2K, EFHC2, EGFR, EGLN3, ELL3, EPHB6, EPHX2, EPN2, ERBB3, ERCC1, ESPN, ESRP1, ESRP2, EVPL, EXOC6B, EXPH5,
FAM153A, FAM221A, FAM227A, FAM90A11, FAM90A15, FANCE, FAT2, FBXW7, FCGBP, FERMT1, FGFR2, FGFR3, FOS, FOXD4L6, FOXN1, GABBR1, GAN, GATA3, GATM, GDPD2, GGT6, GJB4, GOLGA6L10, GPC1, GPLD1,
GPSM2, GPT2, GRHL2, GRTP1, GSTA3, GSTA4, GSTM2, GSTT2B, GUCY2C, HIVEP3, HLA-DRB3, HOOK1, HOOK2, HOPX, HORMAD1, HSD17B13, HSD3B1, HSF4, HTR3E, IFFO2, IGSF9, IL17RE, IL1RN, IL20RA, IL20RB,
IL34, IRF6, ITPR2, ITPR3, KAT2A, KIFC2, KLC3, KLF5, KLRF2, KRT1, KRT10, KRT31, KRT77, KRTAP10-11, KRTDAP, KY, L3MBTL4, LAMB4, LEPROT, LGALS12, LGALS7B, LGALSL, LIPK, LIPN, LONRF1,
LRRC37A3, LRRC7, LYPD6B, MACROD2, MAG, MAMDC2, MAOA, MAPK13, MAT1A, MATCAP2, MCF2L, METTL17, MFSD2A, MIPEP, MPP2, MPP7, MTMR11, MUC16, MUC2, MYH14, MYO3A, MYOM2, NBPF10, NBPF26, NDFIP2,
NEB, NEBL, NECTIN1, NEDD8-MDP1, NIPAL1, NOX1, NPIPA9, NPY4R2, NR1D1, NVL, OR2A42, OR2T5, OVCH2, PABIR2, PAIP2B, PAMR1, PARD3, PATJ, PDPK1, PDZD2, PER1, PGAP1, PHYHD1, PHYHIP, PIK3C2G,
PITPNM3, PKP1, PLA2G4B, PLA2G4F, PLCH2, PLEKHG5, PLEKHN1, PLGLB2, PLLP, PNPLA1, PNPLA7, POF1B, POU2F3, PPP1R13L, PPP1R14C, PPP1R14D, PPP2R2C, PPP2R3A, PRKCSH, PRODH, PROM2, PTPN13, PTPN20, PTPN21, PTPN3,
PTPRF, PTPRH, RAPGEF5, RAPGEFL1, RASGEF1B, RCAN1, RGPD6, RHOT1, RIC3, RORA, RORC, RPS6KA6, SACK1B, SAPCD1, SCAPER, SCEL, SCIN, SELENOW, SERPINA10, SERPINA12, SERPINA9, SERPINB2, SGK3, SGSM1, SH3BP2,
SH3RF2, SLC10A6, SLC16A10, SLC26A5, SLC38A2, SLC47A1, SLC6A2, SLC6A3, SLC6A9, SLC9C1, SMG1, SMPDL3A, SNRNP70, SOX5, SOX6, SP8, SPDYE17, SPINK5, SPRED3, SPTBN2, SSBP2, STARD5, STPG4, SYNE2, SYT17,
TACC2, TBC1D3, TBC1D3D, TBC1D3K, TDRD5, TGM5, TIPARP, TMEM132B, TMEM154, TMEM237, TMEM254, TMPRSS6, TNFRSF19, TNNT1, TNS4, TOP6BL, TP63, TPRG1, TRIM31, TSNARE1, TUFT1, UBN2, UGT1A6, UPK3BL1, VPS13D,
VPS36, VTI1A, VWA2, WDR72, WEE1, WFDC5, WIF1, WNT16, WNT2B, WNT3, WNT7B, ZBTB16, ZC2HC1A, ZDHHC11, ZDHHC11B, ZDHHC13, ZNF185, ZNF676, ZNF711, ZRANB2
